# SDC3

Organism: Homo sapiens
Source: CM4AI KOLF21J CRISPRi Gene Perturbation Atlas, Harmonizome

Up-regulated genes (180):
PRF1, MTOR, HTD2, KCNN4, RGPD3, UROC1, HHLA2, ACO2, CATIP, ISOC1, CST5, ELF2, POPDC2, SPINK13, DLGAP3, ASCL5, IZUMO3, SPACA3, GOLGA6D, S100A5, XAB2, CABP4, ELAVL4, CSGALNACT2, PSG6,
RARA, INHBB, HNF1A, SLC46A2, ALOX15, TEX12, TREX2, MAB21L1, DLK1, P2RY11, TCEA3, NRAP, KLK6, PLA2G4E, CRYBG3, PCDHGA9, RSPH10B, PCDHB1, AGBL1, ZSCAN22, MYOM2, CLEC6A, ST13, TRIM42, KCNK9,
COQ5, ZBTB35, OLAH, GPR35, PUS3, DSPP, TEX48, PECAM1, CTSS, ACOX2, CARD18, TMPRSS7, RPH3A, BHLHA15, C17orf75, GNAT3, B4GALNT1, CBY2, PDE1B, OLFM4, AANAT, GJB2, BGN, LRRC31, ZNF99,
CCR9, MAMDC4, ANGPTL8, TPPP3, MAP3K19, MAS1, LDHAL6B, SLX1B, TACR2, UBP1, ELANE, INSRR, NAT2, MIEF1, TBX22, SCGN, TSPAN1, COL22A1, SCFD1, IHH, CDON, LRRC46, CELA1, P2RY12, GREP1,
OR1L6, CYP26C1, SERINC4, DGKK, ABCC9, CCR3, OTP, TBC1D3I, CFAP97D2, TMED5, SPDYE8, SLA2, ZC3H12D, CST7, KRT86, IL17B, EZHIP, ZNF12, CIMIP2A, TBPL2, SERPIND1, SMCO3, NYX, EGR2, SERPINB3,
LAMP3, UBXN10, P2RX2, CYP4A22, EFCAB3, LHB, C9, ZBTB21, PNPLA1, DPEP2NB, MKRN3, OR56B1, MLLT10, TLL2, WNT16, APOBEC4, KRT73, PTPRU, EDN2, CHPF2, OIT3, PHAX, NT5C1A, GLT6D1, ZNF623,
TAOK2, GPR146, HAS1, NEUROD1, MS4A6A, TRPC7, SPMIP3, CYP4B1, AMER3, PRSS37, KIAA1328, CAP2, CHRNA6, DNAAF19, IL40, SLITRK1, PIWIL1, GALNT5, NDUFA10, AVPR1B, PSG3, PVRIG, PRB4, SLC22A10, STMND1,
BCL7A, FN1, ANXA13, UNC93A, METTL21C
